Set: Elagolix sodium_CFPAC-1
Species: Homo sapiens
Database: Harmonizome dataset Tahoe Therapeutics Tahoe 100M Perturbation Atlas
Description: Elagolix sodium perturbation in CFPAC-1 cell line (Tahoe Therapeutics)
Set type: drug perturbation
Association: gene-drug perturbation associations by differential expression of gene following drug perturbation
Measurement: gene expression by RNA-seq

Increased expression (100):
ERO1A ACTG1 HSP90AB1 HLA-C FTH1 LOC112694756 IGFBP3 NDRG1 SPTBN1 ARRDC3 FHIP1A ITGB1 PABPC1 SMAD3 WDR45B NAMPT BRD2 FAM13A MYOF CXCL8 SRRM2 SF3B1 ATP1B1 TSC22D2 HSPA8
TMBIM6 CLMN BIRC3 TMEM51 NUP58 ANXA2 EPAS1 RLF DOCK5 BNIP3 HLA-E P4HA1 RBPJ KMT2E YTHDC1 EEF2 NRIP1 OGA PRRC2A STC1 HIF1A MXI1 RPLP0 TOP1 DSCAM
EREG EIF1 PTPN14 SNAPC1 SERPINB9 TNIP1 PCBP2 POLR2A PSMC6 PPP1R15A FNBP4 MINDY2 CD46 CCNL1 WAC RAB8B CALM1 WWTR1 VDAC1 SECISBP2L PNN REL MUC5AC FNBP1L NFKBIZ
IRF6 TFG IL6ST CNNM4 NPM1 VEGFA KDM3A LUC7L3 MYO1B RSRC2 BHLHE40 MARCHF6 CTNNB1 HILPDA PPP1R15B FNBP1 MAGI2 UGCG PIK3R1 PTP4A1 PRPF38B ABI1 TGFB2 MATR3 MT1E

Decreased expression (100):
TMSB10, IFI27, MAML2, LAMB3, CD55, ASPH, DST, EFNA5, LAMC2, MMP7, B2M, FUT8, ISG15, ITGA6, AHNAK, RAD51B, EHBP1, RPL23, TANC2, PTMA, LAMA4, RCOR1, PDE4D, INPP4B, GAPDH,
APOL1, CP, PRKCA, RPL19, PCDH7, AGAP1, AKAP13, DTNA, RPS21, RPL35A, NCKAP5, SYNE2, BCL2L1, SVIL, S100A6, EGR1, NRG3, TRIO, IFI6, STAT1, LPP, SLC6A14, BCAT1, ARHGAP26, VMP1,
KRT19, CNRIP1, TBC1D22A, DCBLD2, MAP1B, SPATS2L, PLAT, NPAS2, MT2A, VIM, YWHAZ, BRIP1, ZSWIM6, LRRFIP1, FLNB, ALCAM, BLZF1, RASAL2, EZR, FTL, PICALM, RPS17, DDX60L, NT5C2, GRB10,
HMGA2, WARS1, RPS19, THSD4, OSMR, PARD3, USP34, RAB7A, SEMA3A, PITPNC1, RAB10, MT1X, RRBP1, SLC7A11, PTPN12, KANSL1, PARP14, SIPA1L3, RANBP17, H1-0, PLAUR, SUPT3H, ABCA1, RUNX1, RPLP1
